Gene list: CCN2
Species: Homo sapiens
Database: Harmonizome dataset LINCS L1000 CMAP CRISPR Knockout Consensus Signatures
Link: https://ncbi.nlm.nih.gov/gene/1490
Set type: gene perturbation
Association: gene-gene associations by differential expression of gene A following perturbation of gene B
Measurement: gene expression by L1000 assay

Increased expression (250):
BASP1, ASS1, PCNA, IRS2, KRT18, PAK1, BID, KRT8, TCN1, PLAAT3, KRT7, VNN1, SUPV3L1, CA2, CX3CR1, DMTF1, S100P, ANXA3, TFF1, FCER1G, RTN2, MYRF, NNMT, CST7, CLNS1A,
CPS1, SOX9, MNDA, CCL5, BIK, CAMK2N1, GREM1, HTRA1, DACT1, CXCL8, HNRNPA1, NEFH, NID2, TM4SF4, LOXL2, SPON2, CHMP4A, CDH11, GAL, MSLN, HSPA6, COMP, ZNF532, TOB1, STC2,
GALNT7, CYBA, THBS2, ODC1, NTS, PLAAT4, GZMA, TGFBI, GZMK, ITGB4, TST, TIMP1, GPX1, NPTX2, MLPH, RAB13, STK10, RABEP2, MS4A3, AEBP1, DDX42, AUTS2, CP, DDIT3, VEGFA,
BLVRB, CEBPA, BGN, FTH1, G0S2, CCNB1, MYO1F, PDE10A, FPR1, CLEC11A, APOC1, ALG8, MAN1C1, ARG1, PLEK, GPRC5C, HOMER2, CANT1, FA2H, SORD, CFH, FRS2, SERPINA1, HGD, SYNGR2,
CUX2, VCAM1, ITGAE, HEPH, BLNK, NXF3, RIN2, ALOX5AP, SLC35F2, NMU, ADGRG1, ABCC4, KLRK1, DNAJA3, SPEN, RGS16, TARP, H2AC6, TPP2, HSPA1A, ZCCHC24, CXCL9, NKG7, ZYX, LYZ,
LTBP2, PLXNC1, RNASE2, HCK, DEPTOR, PLAUR, RGS2, RAB29, TFR2, CARMIL1, FCN1, EIF5A, DKFZP586I1420, TCIRG1, CFB, GNLY, AFF1, SULF1, XIC, HTATIP2, PRG2, SNAI2, CLC, ASNS, ALDH4A1,
HAL, MAFB, SMC1A, FCER1A, ZHX2, RAB40B, CNPY3, SLC2A1, ABHD4, COL5A1, LRRC15, CDKN2A, JUP, NDRG1, SHMT2, ADSL, MANBA, TYROBP, NUAK1, SNHG32, EVI2A, G3BP1, RUNX1, GZMH, RARRES2,
CITED2, FCGR3B, GPC1, ABCC3, TAF1D, VAMP3, SERPING1, C1R, PF4, CYP4F3, HSD17B11, MXRA7, NIT2, ITGAM, PPDPF, CDR2L, LDLRAP1, NVL, PCDH17, TNFSF4, NXF1, MPO, PPFIA1, SQSTM1, RNF130,
ADCY9, FGFR3, SLC38A2, SIDT2, MID1IP1, MYOF, SLC38A4, ROGDI, LCN2, PLSCR3, VCL, ARNT2, GMIP, TMPRSS4, ATG101, COL10A1, BLTP2, IGFBP5, MFSD1, IDO1, MMP9, OPN3, MYL1, FKBP11, PSTPIP2,
SLC20A1, CHST15, SH3BP4, SCGB2A2, RNASE3, PLAU, GNMT, WNT5A, ATP5PD, PRSS21, UTP14A, MAP4K4, ATP9A, KRT17, CREG1, SLC39A14, PCSK6, SULT1C2, PDPN, RASIP1, PLP2, SPOCK1, OGFOD3, CTSW, CHAC1

Decreased expression (249):
CD59, ALDH1A1, POSTN, HPGD, NFATC3, SFRP1, FABP7, H1-0, TGFBR3, CHGB, IARS2, TUBB2A, ALDH1A2, EMP1, SLC26A2, S100A7, HMGCS1, NPEPL1, FZD6, PEG10, DYNLL1, E2F2, MGP, GNAS, TM4SF1,
SNAP25, FABP4, PIP5K1B, PCYOX1, PLN, MYH11, CXCL14, EDNRB, MSMO1, SPRR1B, HOPX, YES1, SPINK5, TSPAN7, SRC, CLIC5, RAB11FIP1, KRT14, LY6D, CDCA4, ARPP19, ELF5, SLC39A6, COQ8A, SGCB,
PALMD, SEPTIN10, GPC3, DIPK1A, TACC1, UBXN7, MEF2C, ACTA2, LAMP3, GAPDH, RNASE1, MAN1A1, RPIA, CEACAM1, ZNF264, ARHGEF12, LCP1, SINHCAF, RHCG, HMGB3, SRPX, GSTA4, LMO3, EIF1AY, ABCB1,
FMO2, PCSK1N, SERPINI1, VTCN1, MAGT1, GABRP, PDE4B, SCGB1A1, ITGA6, SCD, APOLD1, FBXW7, CYB5A, RSAD2, CAPRIN1, AREG, SGCE, HCRTR1, RHOBTB3, QPCT, NR1D2, IFI44L, LPP, BTG2, FGFR1,
BSG, B4GALT6, AQP1, FGF9, ADGRL2, MAGEA3, TFPI, SQLE, ANGPT1, SPARCL1, TPPP3, KRT5, IFT57, USP6NL, CGRRF1, TIAM1, NIP7, NFAT5, DPEP1, RGL1, KDM5D, COL4A3, REV3L, GIMAP5, RBM3,
TUBB3, OAT, S100A2, CAPN6, ZBTB38, DDX3Y, MTA1, EFNB2, GIMAP6, ID3, ITIH5, EXOC5, PLXNA2, ZNF91, CLCA4, GUSBP3, GIMAP4, SPRR1A, DEFB1, IFIT5, ARHGEF3, TSPYL4, CDK5R1, AKT3, APOD,
HOXC6, CPM, RAB14, PEG3, CD200, CLDN8, GCG, TXNIP, PRPF4, DSC2, TENT5A, CRABP2, CCNC, EPB41L3, IFIT1, UPK1B, MOB4, IFI27, MAMLD1, MAGEA4, GNG4, MLF1, ATP1B3, CTSZ, NCKAP1,
ASCL1, RIOK3, EMX2, ELK3, HS3ST1, CIT, PCBP4, TUBB4B, MEN1, STMN2, AOX1, ELOVL5, USP32P2, PSMD10, A2M, CDS1, SLAMF1, EPAS1, MEOX2, TUBB2B, MAGEA12, KRT1, RERGL, MAL, NTRK2,
COPA, UGT2A3, AOC3, ECM1, CD82, CYB5B, SIAH2, ADGRF5, PPP1R9A, HAS2, KHDRBS3, LEF1, ADGRG6, GGH, SOX10, TYRP1, CACNB2, CRNN, ODAM, SPIN1, GLTP, PARD3, GDE1, LPXN, CHRDL1,
SFTPA2, RASA4, HACD3, NRIP3, MALL, IFI6, SLC47A1, CALCA, SELENOP, SLC6A2, AKAP7, TGFA, RELN, ROPN1B, EHF, DRC9, UTRN, LGALS2, CRYBG1, VPS35, LDOC1, S1PR1, YIPF5, MPZL2
